Organism: Mus musculus
Source: Enrichr library RNAseq Automatic GEO Signatures Mouse
Set type: genes differentially expressed between conditions of a GEO RNA-seq study

Up-regulated or higher (250):
Hdac1-ps, Ankrd34c, Rpl23a, Fundc2, Rps15a-ps7, Hebp1, Amd2, Rpl39, Clns1a, Rflna, Pdcd7, Phb1, Gpatch11, Gm20472, Cfl2, Gramd4, Eloa, Rabggtb, Spsb4, Tspan15, Nt5dc3, Gm8116, Ppia, Sfr1, Ahcy,
Lca5, Serpinh1, Gm15459, Hgsnat, Rps25, Ogfod3, Syn3, Trub1, Smim30, Alg14, Tmem201, Mfap1b, Nsmce3, Mgme1, Pdcd5, Mtln, Gpx3, Sult2b1, Lyrm4, Pak4, Ddx3y, Mrto4-ps2, Cbfa2t3, Rnf139, Emc10,
Clrn1, Ipo5, Ergic1, Haus2, Dctn5, Ptpre, Gm5575, Myo7a, Cep250, Nudcd3, Eno1b, Commd7, Pmpca, Nipsnap1, Wt1, Masp2, Trabd2b, Prcp, Tmem51, Myl12b, Vkorc1, Lyrm7, Epha2, Macroh2a2, Fgfrl1,
Rarres2, Hfe, Bkgd, Cd59b, Gpr85, Aldh9a1, Slc29a1, Cdkn2c, Cuta, Adgra3, Chst14, Rpl15, Dnajc17, Hs6st1, Rpl34, Mims2, G6pc3, Ssr2, Mrpl30, Mapk3, Pigu, Dynlrb1, Ppie, Tmem129, Sec16b,
Eif3j1, Gm7407, Rps13, Pot1a, Mex3b, Gpx8, Lyplal1, Rpl24, Rnf26rt, Isy1, Cdca7, Rnf7, Elob, Ift27, Fra10ac1, Ece1, Zfp706, Asf1a, Ryk, Specc1, Nphp1, Cndp2, Micos10, Lpcat1, Txndc12,
Zfp991, Jph1, Babam2, Cisd3, Irak1bp1, Slc22a4, Lrrc8d, Nol7, Svbp, Igfbp2, Dcbld1, Entrep2, Spout1, 2810408A11Rik, Plpp1, H1f0, Pop4, Naxd, Lsm6, Mmp28, Gm6505, Lhpp, Asah2, Htra1, Eif2s3y,
Fam171a1, AK010878, Dstn, Hmcn2, Chrnb1, Kcnk2, Gm7993, Gm12416, Capn3, Cmss1, Ndufa12-ps, Abcb4, Arl6ip1, Gm15645, Arl3, Dus4l, Trmt6, Mrps33, Fam135a, Gm5855, Glce, Rrbp1, Etv5, Trub2, Fuca1,
Creg1, Rpl15-ps2, Rpl3, Ergic3, Rps15a, Nqo1, Dipk1c, Efnb1, Gcsh, Nuak2, Spg7, Aldh3a1, Zfp268, Slc66a3, Atp5mc1, Prdx6, Nudc, Cyb5r4, Tor3a, Smarce1, Sp2, P2ry2, Tbca, 9530068E07Rik, Tgfa,
Sh3bgrl2, Ngfr, Cyth3, Dpysl4, Tcf4, Akr1c14, Acaa1b, Ccnd1, Tyro3, Hps1, Gm6969, Mri1, Hmgn3, Sdc1, Naxe, Qdpr, Cetn2, Timm22, Sfxn1, Snx5, Kpna2, Dcakd, Cpsf4, Lmo7, Cacna1a,
Prrx1, Cxcl14, Oser1, BC017158, Gm10182, Akr1b10, AI661453, Rsad1, Chlsn, Cyb561, Mrpl42, Lrig1, Zfp46, Sqor, Kbtbd13, Rnf138, Rad23a, Msx1, Sh3bp4, Gsto1, Nudt19, Nbl1, Zdhhc4, St3gal5, Aqp1

Down-regulated or lower (250):
4933427I04Rik, 9130008F23Rik, A930033H14Rik, Abca1, Abcd2, Abcg4, Acaa1a, Adamts3, Adamtsl5, Adcy2, Adh1, Agtrap, Aldh4a1, Ang, Angpt2, Ankrd45, Arhgef19, Arl5a, Atp8a2, Atrnl1, AW549877, Bace2, BB114814, Bbs7, Bgn,
Bmp4, Bst1, Btbd9, C1qb, C1qc, C2, C4b, Calhm5, Carnmt1, Ccdc126, Ccdc15, Ccdc157, Cd163, Cdan1, Cdcp3, Ceacam2, Cfap74, Chd9, Cntn1, Cobl, Col1a2, Crocc2, Ctdsp2-ps, Cul7, Daglb,
Dct, Dffa, Dhrsx, Dmxl2, Dop1a, Dpp4, Dse, Dync2i1, Efna2, Lbp, Elmo1, Eno1, Epas1, Epcip, Epha4, Ephb2, Eps8l1, Ero1b, Exoc3l, Fam13a, Fbxo44, Flcn, Fmn1, Fmn2, Fmo1,
Fnip1, Frzb, FUT10, Gdpd3, Gm10039, Gm10557, Gm11868, Gm12435, Gm12816, Gm14150, Gm16089, Gm21092, Gm3756, Gm5150, Gm5398, Gm7353, Gm8113, Gm8494, Gpi-ps, Gprin3, Greb1, Grem2, Gstp2, Gucy1a1, H4c9,
Hdac1, Helq, Hmgn2, Hoga1, Hp1bp3, Hspa8, Ifi213, Il34, Inpp5f, Ip6k1, Itga4, Itga9, Kcna5, Kcnh6, Kcnma1, Kcnn3, Kcnq4, Kctd12b, Kif21b, Klhl13, Klhl23, L1cam, Lef1, Lgi2, Lrrtm1,
Lrsam1, Lztfl1, Map1a, Map3k9, Mapda, Mcf2l, Mdm4-ps, Mfrp, Mgll, Mill2, Mlph, Mpp4, Mroh1, Mrpl48-ps, Mtcl1, Mtcl3, Mul1, Myh11, Myo1d, Nanos1, Nat8, Nherf2, Npc1, Ocln, Olfml1,
Otud3, Oxtr, P2ry12, Pak5, Pced1a, Pcna-ps2, Pgbd1, Phf20, Pianp, Pign, Pla2g4e, Plcl2, Pmel, Pon3, Ppargc1b, Prdm1, Prkcb, Pros1, Ptchd4, Ptprm, Tns1, Qprt, Rab3d, Rab6b, Rai2,
Rbpj-ps3, Rec8, Rgs9, Rhot1, Rint1, Rnf26, RP24-176A1.3, RP24-364D22.5, Rpgrip1, Rpl3-ps1, Rpl3-ps2, Rps13-ps1, Rps15a-ps8, Rtn4rl2, Ryr3, Sc5d, Sdha, Sema6c, Serpina3i, Sgip1, Sh2d5, Siglec1, Slc13a4, Slc16a10, Slc23a2,
Slc2a13, Slc2a3, Slc37a2, Soat1, Sox6, Sparcl1, Spata31f1c, Sstr4, Stard9, Stx3, Stxbp2, Stxbp5l, Styx, Syngr1, Synj1, Syt17, Tbc1d8, Tent5a, Tgfbr3, Tgfbrap1, Thbd, Thbs2, Thbs3, Thrb, Thsd1,
Tmeff1, Tmem243, Tmem26, Tmem86a, Tnr, Trim36, Tro, Tspan10, Tyrp1, Ubxn10, Uggt2, Ush2a, Vat1l, Vill, Vipr2, Vopp1, Vti1a, Wars2, Wdr72, Zbtb40, Zfp106, Zfp276, Zfp365, Zfp874a, Zic1

Set: Cataract Pcs Fibronectin Fncko GSE119879 1
Study: GSE119879
